CPC013 HT29 6H-s1093-10.0
Homo sapiens, Enrichr library LINCS L1000 Chem Pert

Set type: genes differentially expressed after treatment with a drug or compound
Resource: https://clue.io/

Up-regulated or higher (13):
ADH5 CCL19 CDKN1A CENPM CHD3 CLN5 COL4A1 DSP ELK4 FUT9 HNRNPH2 P4HA2 SPATA6

Down-regulated or lower (10):
ARID1A, B4GALT7, CASP1, GGCX, HUS1, IGFALS, KLHL9, NOX4, SYNRG, TAF4
